Gene list: Lines Yap Taz Mutations GSE117974 1
Species: Mus musculus
Database: Enrichr library RNAseq Automatic GEO Signatures Mouse
Study: GSE117974
Set type: genes differentially expressed between conditions of a GEO RNA-seq study

Up-regulated or higher (250):
1700048O20Rik, 2610318N02Rik, 5730409E04Rik, 9930012K11Rik, AA414768, Abca1, Abcg1, Acot1, Acot4, Acot6, Acsf2, Adamtsl5, Adgre5, AI661453, AI854703, Amotl1, Amotl2, Ank2, Arhgap29, Arhgef16, Arhgef9, Arsg, Arxes1, Arxes2, As3mt,
Asrgl1, Axin2, BC034090, Bhlhb9, Bmp4, C1qtnf2, C2, Ca12, Capn2, Castor1, Cavin3, Cbr3, Ccdc69, Ccnd2, Cd109, Cd302, Cdc42ep5, Cdkl1, Cdkn1a, Cds1, Cercam, Ch25h, Chad, Chrm1, Chst13,
Cib2, Ckb, Cln3, Cnih1, Cnpy1, Cox6b2, Cpeb1, Cpt1c, Creb3l1, Crppa, Cst6, Ctf1, Ctsc, Ctsh, Cyp27a1, Cyria, Dab2, Dlc1, Dnaja4, Dnhd1, Dsp, Dusp4, Efhc1, Efs, Eid2b,
Eya1, Fah, Fam20a, Fbxo17, Fermt1, Fgf2, Fkbp11, Flt4, Fstl3, Gab2, Galm, Gas6, Rgs16, Gdpd3, Ghr, Gpc4, Gpr173, Gpx7, Gria3, Gstk1, Gulp1, Hacd4, Hdgfl3, Hebp1, Hebp2,
Hexa, Hmga2, Hnf4a, Hs3st1, Hspa12a, Htr2a, Id4, Ifitm3, Igf2bp1, Igf2r, Il15, Il3ra, Iqgap2, Isyna1, Itgbl1, Itih2, Jam2, Kank2, Kcnk2, Kcnu1, Kctd12, Kctd9, Klhl29, Krabd3, Krt23,
Layn, Ldaf1, Lekr1, Lhx9, Loxl2, Lpar1, Lrch2, M1ap, Manf, Mbnl2, Mical2, Mks1, Mnmip1, Morc4, Myo5c, Mzt1, Nectin2, Nfia, Nhs, Niban1, Nid1, Nova1, Nradd, Nrarp, Nrn1,
Nt5e, Nudt16, Id3, Osbpl6, Osr1, P3h4, Pak3, Palm3, Pard3b, Parvb, Pax2, Pax9, Pcdhgb2, Pdlim2, Pdpn, Phactr2, Phyh, Pid1, Pla2g4a, Plagl1, Plcd1, Plce1, Prdm5, Prelid2, Prr5,
Prr5l, Prss57, Prxl2b, Ptgr1, Ptprb, Pts, Pxylp1, Rab42, Ralgps2, Rangrf, Rap1gap2, Rapgef3, Rarres1, Renbp, Rnase4, Rnf141, Rnls, RP23-354L15.1, Rps4l, Rtl6, Sack1f, Scd1, Scml2, Selenos, Sema4g,
Serinc2, Serping1, Setbp1, Setmar, Shank2, Siglecg, Slc16a13, Slc16a6, Slc25a21, Slc45a3, Slco2a1, Smim10l2a, Snca, Sncg, Snrpn, Snx33, Sphk1, Spry2, Stoml1, Syce2, Syne1, Sytl5, Tff1, Tgds, Timp3,
Tjp2, Tlcd5, Tm7sf3, Tm9sf1, Tmcc3, Tmed1, Tmem141, Tmem202, Tmsb15b1, Tmsb15l, Tmsb4x, Tpm2, Tubb2b, Tubg2, Unc13c, Usp11, Vstm5, Wtip, Xkr5, Yap1, Zfp105, Zfp109, Zfp764, Zfp974, Zkscan7

Down-regulated or lower (250):
Otx1, Igsf5, Il18rap, Rb1cc1, Plcl2, Fbxl16, Cacna1a, Dnajc28, Igsf11, Sorcs2, Nap1l5, Clstn2, Faah, Bmf, Orm1, Plekhg4, Slc40a1, 1700001O22Rik, Il12rb1, Gpr141, Lzts3, Pik3r3, Il13ra1, Gc, Klrg2,
Cdh15, Pdxk, Kctd6, Cdh22, CAAA01093181.2, Rcor2, Gm18757, Togaram2, Agfg2, Msh2, Mlf1, Msh6, Slc25a27, Myf6, Fdps, Gbp10, Serpinb9c, Slc2a6, Echdc2, Enpep, Sh3bp2, Rasl11a, Brinp3, Slc2a2, Prl7a2,
Tapbp, Wscd2, Traf1, Spp1, Thbs3, Prl7a1, Cited2, Actr3b, Rassf2, Efcab3, Scx, Pgap3, Pkp1, Gm649, Lgr5, Isl2, Sprr1b, Nphp4, Topors, Pdk4, Gramd2a, Eps8l3, Ephb4, Gnpda1, Zfp981,
Cdsn, Slc6a7, Hlf, Dand5, Sema6c, Ppp3ca, Focad, Gvin1, Tfcp2l1, Kat2b, Fbxl13, Nfkbie, Macc1, Dnm1, Ms4a4d, St3gal5, Rnf32, Alpl, Igfbp5, Phf21b, Cacna1g, Cbln1, Ripply1, Ctxn1, Gbp9,
St6gal1, Neurl1b, Gm13889, Clmb, Megf6, Scn3a, Slc6a18, Pappa2, Chaf1b, Adgrb2, Doc2b, Hfm1, Kctd19, Crebrf, Slc15a4, Ano8, Erfe, Syn2, Nlrp2, Kif5c, Dnajc22, Padi1, Il17rd, H2ac11, 4930453N24Rik,
Runx3, Cdh23, Hdac6, Cacna1b, Syt11, Trgc4, Gm27193, Rnf167, Herc3, Phospho1, Foxj1, Slc27a1, Sult1c2, Prl, Pde7a, Gdnf, Inhbb, Gm6611, Myo7a, Diras2, Il1rap, Trpm6, Muc1, Tifa, Gm11359,
Sema3f, Arhgef10l, Lcn2, Galc, Serpinb9g, Wwp2, Usp12, Ntn1, Slc5a6, Pde4c, Tecr, Gbp11, Gm2042, Slc6a19, Ift56, Spmip3, C4bp, Irf1, Tsc22d4, Septin3, 9330159F19Rik, Cdh16, Tgm2, Zfp979, Cxcl3,
Fjx1, Fam171a2, Sun2, Tmem132a, Fat4, Vipr2, Mep1a, Sapcd2, Celsr2, Dop1b, Plekhs1, Il1rn, Arl2bp, Mtmr11, Pop1, Gbp4, Chi3l1, Parp12, Cdk19, Sardh, Dact2, Cnr1, Gbp6, Akr1c18, Rab6b,
Hgf, Lhx6, Fam107a, Cdk5r1, Arvcf, Pcyt2, Tmem169, Fam135b, Pgap6, Sox11, Gbp8, Luzp2, Ccdc50, AU018091, Cdc42ep3, Mustn1, Lpar2, BC022960, Ephb1, Arrb2, D930048N14Rik, P3h2, Cacna2d1, Lhx1, Gfod2,
Or8b12b, Gm7063, Lctl, Tnfrsf9, Ccnf, Arrdc2, Gprc5c, Enpp1, Hnf1b, Nrep, Samd9l, N4bp3, Prpsap1, 3110070M22Rik, Themis, Scn5a, Epha7, Nfkbiz, Exoc3l, Ppp2r5d, Lfng, Dpp7, Slc17a1, Pcolce2, Tlr2
